HP-163
Homo sapiens, Harmonizome dataset LINCS L1000 CMAP Chemical Perturbation Consensus Signatures

Set type: small molecule perturbation
Association: gene-small molecule associations by differential expression of gene following small molecule perturbation
Measurement: gene expression by L1000 assay

Increased expression (11):
- TXNRD1 (thioredoxin reductase 1)
- NQO2 (N-ribosyldihydronicotinamide:quinone dehydrogenase 2)
- ABHD4 (abhydrolase domain containing 4, N-acyl phospholipase B)
- SMC1A (structural maintenance of chromosomes 1A)
- IARS2 (isoleucyl-tRNA synthetase 2, mitochondrial)
- GPX2 (glutathione peroxidase 2)
- FMO1 (flavin containing dimethylaniline monoxygenase 1)
- CD36 (CD36 molecule (CD36 blood group))
- ECM2 (extracellular matrix protein 2)
- RASA4 (RAS p21 protein activator 4)
- EAPP (E2F associated phosphoprotein)

Decreased expression (3):
PSMD10, BMI1, SPAG4
